# betulinic acid-4181

Organism: Homo sapiens
Source: Harmonizome dataset CMAP Signatures of Differentially Expressed Genes for Small Molecules
Set type: small molecule perturbation
Association: gene-small molecule associations by differential expression of gene following small molecule perturbation
Measurement: gene expression by microarray

Increased expression (97):
- MAP4K2 (mitogen-activated protein kinase kinase kinase kinase 2)
- TDRD12 (tudor domain containing 12)
- WIPI2 (WD repeat domain, phosphoinositide interacting 2)
- ARHGAP24 (Rho GTPase activating protein 24)
- MAFF (MAF bZIP transcription factor F)
- NRF1 (nuclear respiratory factor 1)
- AKAP1 (A-kinase anchoring protein 1)
- SYNJ2 (synaptojanin 2)
- LAMB4 (laminin subunit beta 4)
- HTR1D (5-hydroxytryptamine receptor 1D)
- IKZF1 (IKAROS family zinc finger 1)
- ERICH1 (glutamate rich 1)
- CEACAM5 (CEA cell adhesion molecule 5)
- ZZEF1 (zinc finger ZZ-type and EF-hand domain containing 1)
- SLC6A16 (solute carrier family 6 member 16)
- SLC35G2 (solute carrier family 35 member G2)
- ADAM8 (ADAM metallopeptidase domain 8)
- NDUFA2 (NADH:ubiquinone oxidoreductase subunit A2)
- DVL2 (dishevelled segment polarity protein 2)
- EIF4EBP2 (eukaryotic translation initiation factor 4E binding protein 2)
- EIF1 (eukaryotic translation initiation factor 1)
- C8A (complement C8 alpha chain)
- CST1 (cystatin SN)
- MT1F (metallothionein 1F)
- HOXA10 (homeobox A10)
- SLC10A1 (solute carrier family 10 member 1)
- CNN1 (calponin 1)
- DGAT1 (diacylglycerol O-acyltransferase 1)
- DPF1 (double PHD fingers 1)
- LILRA5 (leukocyte immunoglobulin like receptor A5)
- AKR1C1 (aldo-keto reductase family 1 member C1)
- MEP1B (meprin A subunit beta)
- CSN2 (casein beta)
- GIPC2 (GIPC PDZ domain containing family member 2)
- HSPA6 (heat shock protein family A (Hsp70) member 6)
- UBXN1 (UBX domain protein 1)
- ELP6 (elongator acetyltransferase complex subunit 6)
- AFDN (afadin, adherens junction formation factor)
- ATAT1 (alpha tubulin acetyltransferase 1)
- SEMA4F (ssemaphorin 4F)
- GP2 (glycoprotein 2)
- MYO7A (myosin VIIA)
- CCL19 (C-C motif chemokine ligand 19)
- CXCL8 (C-X-C motif chemokine ligand 8)
- CDC42 (cell division cycle 42)
- SH3TC1 (SH3 domain and tetratricopeptide repeats 1)
- MYOZ1 (myozenin 1)
- MYBPC3 (myosin binding protein C3)
- PLK3 (polo like kinase 3)
- POU6F2 (POU class 6 homeobox 2)
- DAPP1 (dual adaptor of phosphotyrosine and 3-phosphoinositides 1)
- NPY (neuropeptide Y)
- CCDC134 (coiled-coil domain containing 134)
- PCDH8 (protocadherin 8)
- ALDOB (aldolase, fructose-bisphosphate B)
- NOD2 (nucleotide binding oligomerization domain containing 2)
- PTPRD (protein tyrosine phosphatase receptor type D)
- BCAN (brevican)
- ST6GAL1 (ST6 beta-galactoside alpha-2,6-sialyltransferase 1)
- CRHR2 (corticotropin releasing hormone receptor 2)
- SERPINB3 (serpin family B member 3)
- CNGB3 (cyclic nucleotide gated channel subunit beta 3)
- MMP11 (matrix metallopeptidase 11)
- SVEP1 (sushi, von Willebrand factor type A, EGF and pentraxin domain containing 1)
- LMO3 (LIM domain only 3)
- ZER1 (zyg-11 related cell cycle regulator)
- AAGAB (alpha and gamma adaptin binding protein)
- AQP7 (aquaporin 7)
- HHAT (hedgehog acyltransferase)
- YY2 (YY2 transcription factor)
- HLA-DPA1 (major histocompatibility complex, class II, DP alpha 1)
- GLRX (glutaredoxin)
- POFUT1 (protein O-fucosyltransferase 1)
- MT1X (metallothionein 1X)
- IPO5 (importin 5)
- CASP1 (caspase 1)
- TMOD1 (tropomodulin 1)
- SERPINB13 (serpin family B member 13)
- GBP1 (guanylate binding protein 1)
- TSC22D2 (TSC22 domain family member 2)
- ZNF711 (ZFX family zinc finger ZNF711)
- FKRP (fukutin related protein)
- JPH3 (junctophilin 3)
- NDRG2 (NDRG family member 2)
- MT1G (metallothionein 1G)
- LTBP4 (latent transforming growth factor beta binding protein 4)
- POU5F1B (POU class 5 homeobox 1B)
- MR1 (major histocompatibility complex, class I-related)
- EFNB3 (ephrin B3)
- LILRB2 (leukocyte immunoglobulin like receptor B2)
- TLX3 (T cell leukemia homeobox 3)
- PIGR (polymeric immunoglobulin receptor)
- IL36G (interleukin 36 gamma)
- PKNOX2 (PBX/knotted 1 homeobox 2)
- ITGB8 (integrin subunit beta 8)
- PILRA (paired immunoglobin like type 2 receptor alpha)
- AHNAK (AHNAK nucleoprotein)

Decreased expression (99):
- PRAMEF11 (PRAME family member 11)
- LHX3 (LIM homeobox 3)
- NPY6RP (neuropeptide Y receptor Y6, pseudogene)
- ZFP37 (ZFP37 zinc finger protein)
- H1-3 (H1.3 linker histone, cluster member)
- KCNN1 (potassium calcium-activated channel subfamily N member 1)
- SLN (sarcolipin)
- KHDRBS3 (KH RNA binding domain containing, signal transduction associated 3)
- ADAMTS13 (ADAM metallopeptidase with thrombospondin type 1 motif 13)
- C1orf105 (chromosome 1 open reading frame 105)
- SEMA7A (semaphorin 7A (JohnMiltonHagen blood group))
- AHDC1 (AT-hook DNA binding motif containing 1)
- RORC (RAR related orphan receptor C)
- POU4F2 (POU class 4 homeobox 2)
- KCNK2 (potassium two pore domain channel subfamily K member 2)
- GPR63 (G protein-coupled receptor 63)
- CUZD1 (CUB and zona pellucida like domains 1)
- CRLF1 (cytokine receptor like factor 1)
- CD53 (CD53 molecule)
- DNAH17 (dynein axonemal heavy chain 17)
- RPS4Y1 (ribosomal protein S4 Y-linked 1)
- SYNE3 (spectrin repeat containing nuclear envelope family member 3)
- MUC3A (mucin 3A, cell surface associated)
- ERCC2 (ERCC excision repair 2, TFIIH core complex helicase subunit)
- ANXA2P3 (annexin A2 pseudogene 3)
- ZBTB22 (zinc finger and BTB domain containing 22)
- TGFBR1 (transforming growth factor beta receptor 1)
- OR2B6 (olfactory receptor family 2 subfamily B member 6)
- ZSWIM1 (zinc finger SWIM-type containing 1)
- KANSL1L (KAT8 regulatory NSL complex subunit 1 like)
- CCDC71 (coiled-coil domain containing 71)
- AP1S1 (adaptor related protein complex 1 subunit sigma 1)
- SLC66A1 (solute carrier family 66 member 1)
- MAPK10 (mitogen-activated protein kinase 10)
- ARC (activity regulated cytoskeleton associated protein)
- PLXNB3 (plexin B3)
- FGF16 (fibroblast growth factor 16)
- CEACAM4 (CEA cell adhesion molecule 4)
- G6PC2 (glucose-6-phosphatase catalytic subunit 2)
- ONECUT1 (one cut homeobox 1)
- DBF4B (DBF4B-CDC7 kinase regulatory subunit)
- AFDN-DT (AFDN divergent transcript)
- XDH (xanthine dehydrogenase)
- KEL (Kell metallo-endopeptidase (Kell blood group))
- ALPK1 (alpha kinase 1)
- SLC34A2 (solute carrier family 34 member 2)
- GAMT (guanidinoacetate N-methyltransferase)
- CDC42EP1 (CDC42 effector protein 1)
- ZNF205 (zinc finger protein 205)
- HDAC11 (histone deacetylase 11)
- ITGA8 (integrin subunit alpha 8)
- ARHGAP4 (Rho GTPase activating protein 4)
- GABRB2 (gamma-aminobutyric acid type A receptor subunit beta2)
- C3AR1 (complement C3a receptor 1)
- MC1R (melanocortin 1 receptor)
- SPTA1 (spectrin alpha, erythrocytic 1)
- RAD54L2 (RAD54 like 2)
- TAF7L (TATA-box binding protein associated factor 7 like)
- CNTFR (ciliary neurotrophic factor receptor)
- CD79B (CD79b molecule)
- TCEAL2 (transcription elongation factor A like 2)
- PRKCE (protein kinase C epsilon)
- PSG4 (pregnancy specific beta-1-glycoprotein 4)
- APLP1 (amyloid beta precursor like protein 1)
- PRSS53 (serine protease 53)
- EXD3 (exonuclease 3'-5' domain containing 3)
- SEMA3G (semaphorin 3G)
- CFAP70 (cilia and flagella associated protein 70)
- ATG10 (autophagy related 10)
- OR2B2 (olfactory receptor family 2 subfamily B member 2)
- RNF32 (ring finger protein 32)
- VN1R1 (vomeronasal 1 receptor 1)
- SETBP1 (SET binding protein 1)
- B3GNT4 (UDP-GlcNAc:betaGal beta-1,3-N-acetylglucosaminyltransferase 4)
- REC8 (REC8 meiotic cohesin complex component)
- ADAMTS5 (ADAM metallopeptidase with thrombospondin type 1 motif 5)
- ZNF329 (zinc finger protein 329)
- COL19A1 (collagen type XIX alpha 1 chain)
- PRF1 (perforin 1)
- TPSG1 (tryptase gamma 1)
- BIRC7 (baculoviral IAP repeat containing 7)
- GFI1 (growth factor independent 1 transcriptional repressor)
- LRP2 (LDL receptor related protein 2)
- MAL (mal, T cell differentiation protein (MAL blood group))
- POM121 (POM121 transmembrane nucleoporin)
- KLC2 (kinesin light chain 2)
- NNAT (neuronatin)
- CCDC85C (coiled-coil domain containing 85C)
- RHBG (Rh family B glycoprotein)
- CD8A (CD8 subunit alpha)
- TLR2 (toll like receptor 2)
- CRMP1 (collapsin response mediator protein 1)
- REM1 (RRAD and GEM like GTPase 1)
- EXO5 (exonuclease 5)
- GNAT2 (G protein subunit alpha transducin 2)
- SLC12A9 (solute carrier family 12 member 9)
- QTMAN (queuosine-tRNA mannosyltransferase)
- HLA-J (major histocompatibility complex, class I, J (pseudogene))
- FOXI1 (forkhead box I1)
